Organism: Homo sapiens
Source: Enrichr library LINCS L1000 Chem Pert
Set type: genes differentially expressed after treatment with a drug or compound
Resource: https://clue.io/

Up-regulated or higher (70):
- AAK1 (AP2 associated kinase 1)
- ABCA5 (ATP binding cassette subfamily A member 5)
- ABCA6 (ATP binding cassette subfamily A member 6)
- ADD3 (adducin 3)
- ADH5 (alcohol dehydrogenase 5 (class III), chi polypeptide)
- ALDH9A1 (aldehyde dehydrogenase 9 family member A1)
- ALDOA (aldolase, fructose-bisphosphate A)
- ANP32A (acidic nuclear phosphoprotein 32 family member A)
- AOX1 (aldehyde oxidase 1)
- AP1M2 (adaptor related protein complex 1 subunit mu 2)
- AQP1 (aquaporin 1 (Colton blood group))
- ARHGAP35 (Rho GTPase activating protein 35)
- ARID5B (AT-rich interaction domain 5B)
- ARPC2 (actin related protein 2/3 complex subunit 2)
- ATG9A (autophagy related 9A)
- ATP2C1 (ATPase secretory pathway Ca2+ transporting 1)
- ATP6V1E1 (ATPase H+ transporting V1 subunit E1)
- AURKA (aurora kinase A)
- BCKDK (branched chain keto acid dehydrogenase kinase)
- BCL10 (BCL10 immune signaling adaptor)
- BDH2 (3-hydroxybutyrate dehydrogenase 2)
- BZW1 (basic leucine zipper and W2 domains 1)
- C5 (complement C5)
- CARMIL1 (capping protein regulator and myosin 1 linker 1)
- CBFA2T2 (CBFA2/RUNX1 partner transcriptional co-repressor 2)
- CCDC106 (coiled-coil domain containing 106)
- CCHCR1 (coiled-coil alpha-helical rod protein 1)
- CCL5 (C-C motif chemokine ligand 5)
- CDC25B (cell division cycle 25B)
- CDC45 (cell division cycle 45)
- CEND1 (cell cycle exit and neuronal differentiation 1)
- CINP (cyclin dependent kinase 2 interacting protein)
- CLEC1B (C-type lectin domain family 1 member B)
- COLGALT2 (collagen beta(1-O)galactosyltransferase 2)
- COPS7B (COP9 signalosome subunit 7B)
- COPS8 (COP9 signalosome subunit 8)
- CREB3L1 (cAMP responsive element binding protein 3 like 1)
- CTNNAL1 (catenin alpha like 1)
- DNAI2 (dynein axonemal intermediate chain 2)
- DTNB (dystrobrevin beta)
- DYRK1B (dual specificity tyrosine phosphorylation regulated kinase 1B)
- EHD1 (EH domain containing 1)
- EHMT1 (euchromatic histone lysine methyltransferase 1)
- EIF1AX (eukaryotic translation initiation factor 1A X-linked)
- ENPP1 (ectonucleotide pyrophosphatase/phosphodiesterase 1)
- ERLIN1 (ER lipid raft associated 1)
- FBXO9 (F-box protein 9)
- GABRA4 (gamma-aminobutyric acid type A receptor subunit alpha4)
- HSD17B11 (hydroxysteroid 17-beta dehydrogenase 11)
- IL17RC (interleukin 17 receptor C)
- INTS3 (integrator complex subunit 3)
- KIAA0753 (KIAA0753)
- KIF2C (kinesin family member 2C)
- KRT5 (keratin 5)
- LDAH (lipid droplet associated hydrolase)
- LSM14A (LSM14A mRNA processing body assembly factor)
- NOLC1 (nucleolar and coiled-body phosphoprotein 1)
- NOTCH1 (notch receptor 1)
- NPHP4 (nephrocystin 4)
- NPY (neuropeptide Y)
- NR2E3 (nuclear receptor subfamily 2 group E member 3)
- PARD3 (par-3 family cell polarity regulator)
- SH3BP5 (SH3 domain binding protein 5)
- SLC27A3 (solute carrier family 27 member 3)
- STX1A (syntaxin 1A)
- SYK (spleen associated tyrosine kinase)
- TCERG1 (transcription elongation regulator 1)
- TERF2IP (TERF2 interacting protein)
- TMEM230 (transmembrane protein 230)
- TNFRSF25 (TNF receptor superfamily member 25)

Down-regulated or lower (57):
IPO9, ASGR2, PTPRA, RAB31, FBXO24, MSRA, CAPRIN1, B4GALT1, LYRM1, APOBEC3A, ATP5MJ, IDH2, CD8B, ATP6V0E1, DLEC1, DTL, ATP8B2, RNPS1, PPP1R12B, HTR3A, CALY, MAPKBP1, OPLAH, TJP1, DYNLL1,
FPGS, DHX34, WSB1, CD7, KIF18B, RBPJ, CAPNS1, CTTN, DPF2, ADCY9, PLPBP, AFM, ADAMTS9, DLG3, KIFBP, ALDH4A1, CDC42BPA, ADAM28, NUP214, LMF2, EID1, CYLD, C6orf62, IL16, ANKRD2,
MRPS2, IL12A, CYP1A2, IL17RC, CLTB, CSGALNACT2, ACOT7

Set: CPC006 LOVO 6H-phorbol-12-myristate-13-acetate (pma)-10.0
